Gene set: STF-31
Species: Homo sapiens
Database: Harmonizome dataset DeepCoverMOA Drug Mechanisms of Action
Link: https://pubchem.ncbi.nlm.nih.gov/compound/984333
Set type: drug perturbation
Association: gene-small molecule associations by differential expression of gene following small molecule perturbation
Measurement: protein expression by mass spectrometry

High expression (100):
DIPK1B, SETDB2, TTLL4, BLZF1, AMOTL1, SAXO6, RNF146, TNKS, AMOT, ILF2, FBXO42, GAPDH, AMOTL2, MYO15A, SLC26A11, CASC3, RHOC, NME2, TNKS2, RPS27A, RGN, H4C1, CNTNAP4, GDF15, H2AZ1,
PCBP3, MOCOS, NR4A2, DES, UBE2B, ENO1, RPL10, CBX3, RPL6, ZNF200, H1-0, RPL17, CPAP, NONO, JUN, NUCKS1, EIF5A, SPTBN4, ZNF805, MT1L, RPS20, SERPINE1, PPIA, RPL23, TMEM184B,
H2BC20P, DERPC, FRK, UBE2A, PRDX1, KCTD12, SP100, ALDH1A1, MDH2, LDHB, RPL12, ZG16B, WSB1, VMA21, HES1, PSAT1, EZR, H1-5, PKLR, ISYNA1, HSPA6, MACIR, TUBB, RPS8, DST,
CLK1, TMCO6, ITGB3BP, RPL18A, LRRC59, RPL27, EGR1, CARHSP1, PPCDC, RPS23, COMMD7, EEF1A1P5, ACTN1, NIBAN1, SH3BP5, ZFP36, SERBP1, MEGF8, RPS3A, SSR3, HSP90AB3P, F13A1, PLK2, RPL13A, PSMC1

Low expression (98):
MEF2A AEN BAD DHFR TGDS ODC1 PRELID3B TOB1 COA5 SEC14L1 ZNF655 ATF6B FBXO17 RTL6 PRRX2 CHAC1 CCND1 HSD11B2 CPE NCOA4 TOB2 ZMYND19 MAGEA2 BMP4 ZNF580
ARID5B OSGIN2 PEDS1 QTMAN SCAND1 AXL KLHL21 PRELID1 ZNF12 NOVA2 NAGS CDKN3 GPR179 KLF3 MCL1 PRXL2C TNNI3 CDON MIIP MCOLN1 ANKEF1 MKNK2 FZR1 CDC25B MORF4L2
SLC35F3 AHR IGFBP6 CENATAC STK17A BMP1 PMS1 N4BP3 MLPH NKIRAS1 SEMA3C DHRSX NOS3 LRP10 SOX12 RBIS CMIP ZNF770 GSR SEPTIN7 N4BP2L2 SOCS6 PCLAF DUSP14 CEP70
FBXO33 CEP55 TICAM1 CLSTN1 MT2A RHOBTB3 TRIB1 MTR SYTL3 CEP57 KLHL9 LTAP1 ARL4A FYTTD1 MAP3K12 FBXL2 RNF130 MTFR2 CDX2 FBXL16 XPA MSLN CCDC170
